# BRD-M03817478

Organism: Homo sapiens
Source: Harmonizome dataset LINCS L1000 CMAP Chemical Perturbation Consensus Signatures
Set type: small molecule perturbation
Association: gene-small molecule associations by differential expression of gene following small molecule perturbation
Measurement: gene expression by L1000 assay

Increased expression (4):
USP13, REEP1, DFFB, FAIM2

Decreased expression (52):
RPS6, RPL4, RPS16, RPL11, RPL12, RPL8, RPL17, RPL21, RPL13A, RPL6, RPL24, RPS3, RPL22, RPL3, RPL36AL, RPL18, RPLP0, NACA, RPL29, RPL5, CPS1, RPS3A, RPL13, RPL10A, RPS29,
RPS19, RPL34, RPL38, RPSA, RPL28, RPS2, RPS27, EEF1B2, RPS24, RPS13, RPS25, UQCRB, RPS8, RPL31, RPL32, RACK1, RPLP1, RPS7, RPL37, RPL23A, GPR15, RPS17, RPL37A, RPL10L, RPL19,
FAU, INSL4
